Experiment: NFE2L2 KO MOUSE GSE18344 CREEDSID GENE 959 DOWN
Species: Mus musculus (genes given as human orthologs)
Database: ChEA3 benchmark signatures
Content: genes that go down after a single transcription factor is knocked out, knocked down or overexpressed (GEO study)

Genes (292):
ABCB6, ABHD1, ACOX2, ACSM1, ACTA1, ACTN3, ADA, ADH1A, ADI1, ADIPOQ, AHSP, ALAS2, ALDH3A1, ALOX12B, ALOX15, ANGPTL7, ANK1, ANKRD26, ANXA9, AOX1, APOBEC2, ARG1, ARHGAP20, ASB5, ASPRV1,
ATP2A1, BBOF1, BCAN, BIRC5, C5AR1, CAPNS2, CASQ1, CCDC122, CCL8, CD300LG, CD5L, CD8B, CD99, CDC6, CDK1, CDSN, CHCHD4, CIDEC, CKAP2, CMA1, CMYA5, CNFN, CPNE2, CRABP2, CRCT1,
CREG1, CRISP1, CSRNP1, CST6, CTSE, CTSG, CTXN3, CWC22, CXCL13, CXCL17, CXCR6, CYP1B1, CYP2E1, CYSRT1, DDIT4L, DDR2, DDT, DEFB104A, DERL3, DMKN, DNER, DSC1, DUOXA1, DYNAP, ECT2,
EDNRB, EGR2, ELOVL4, ENDOU, EPHX3, FAM25C, FBP1, FCGR3A, FETUB, FGFBP1, FIBIN, FLG, FOLR2, FST, GCLC, GJB2, GJB6, GLRX, GOLT1B, GPC5, GPLD1, GPR171, GPR87, GPX2, GRHL3,
GSDMA, GSDMC, GSS, GSTA1, GSTA3, GSTA4, GSTM1, GSTM2, GSTT1, GSTT2, GZMK, H19, H4C3, H4C8, HAL, HEXD, HRNR, HS3ST3A1, HSD17B2, IGHG1, IGHG3, IGHM, IGKC, IL17B, IL1A,
IL36A, IL36B, IL36G, IL36RN, ILDR2, ITGB6, KCNK2, KLRC1, KLRG1, KPRP, KRT13, KRT14, KRT15, KRT32, KRT4, KRT5, KRT78, KRT79, KRTDAP, LCE1B, LCE1C, LCE1D, LCE3A, LCE3B, LCE3C,
LEP, LGALS7, LIPK, LIPM, LORICRIN, LRTM2, LTC4S, LY6D, LY75, LY96, LYPD2, LYPD3, LYPD5, MARCO, ME1, MKI67, MNDA, MPO, MREG, MT4, MTHFD1L, MUC15, MYBPC1, MYBPC2, MYBPH,
MYH1, MYH8, MYL1, MYL11, MYL3, MYLK4, MYOM3, MYOT, MYOZ1, NAALAD2, NEB, NFE2L2, NLRP10, NPL, NQO1, OLFML2A, OLR1, ORM1, OSGIN1, OTOP3, PCDHB12, PDGFC, PERP, PINLYP, PIR,
PKP1, PLA2G4B, PRG4, PSAPL1, PTGR1, PTPRG, RAB15, RAB32, RAB3D, RASD1, RASSF6, RBM46, RBP7, RFLNA, RING1, RPL3L, RPL7L1, RPS4XP3, RPTN, RSPH9, RYR1, S100A14, SAA3P, SBSN, SDR16C5,
SDR16C6P, SERPINB11, SERPINB12, SERPINB2, SERPINB5, SERPINB7, SFN, SIM2, SLC25A12, SLC38A4, SLC40A1, SLC5A1, SLC5A12, SLC6A2, SLPI, SMTNL1, SPINK5, SPRR1A, SPRR1B, SPRR3, SPTA1, SPTSSB, SRPX2, STEAP4, SULT2B1,
SUSD2, TBXAS1, TFEC, TFF2, TGM1, TGM3, THBS2, THEM5, TIMD4, TK1, TLCD3A, TMEM14C, TMEM154, TMEM205, TMEM252, TMEM255A, TMEM40, TMEM45B, TMEM54, TMEM71, TMPRSS11A, TMPRSS13, TNFAIP2, TNNC2, TNNI2,
TNNT3, TPM2, TRIB3, TRIM29, TSHB, TTPA, TXNRD1, UBE2C, UGT1A10, VAT1L, VSIG4, WASF1, WFDC12, WFDC5, WNK4, ZSWIM7, ZWILCH
